Organism: Homo sapiens
Source: Harmonizome dataset LINCS L1000 CMAP CRISPR Knockout Consensus Signatures
Set type: gene perturbation
Association: gene-gene associations by differential expression of gene A following perturbation of gene B
Measurement: gene expression by L1000 assay

Increased expression (250):
CA2, SIRT3, TACSTD2, G0S2, LYZ, KRT15, CCN2, LSM5, MARCKS, KRT5, STC2, LTB, KRT14, MMP9, LEF1, S100A8, IL7R, KRT17, ALOX5, CSTA, RGCC, GALNT3, CDH1, EZR, ANXA3,
SFRP4, KRT19, MAFB, XIC, LRRC15, CXCL13, BANK1, INHBA, ITGBL1, SERPINE2, MAP7, BICC1, CCNA2, TOB1, HOXC6, ADM, BIRC3, CD55, JCHAIN, COL11A1, CILP, ID1, GNA11, AMIGO2, VCAM1,
P3H2, HERPUD1, ARNT2, SLC31A2, MET, SERPINB5, MMP7, SLC2A1, ADD3, DSG3, ARMCX3, PLAAT3, CPB1, SPINT2, VPREB3, CD52, ID3, POU2AF1, LGALS3, CCNG2, ADIRF, CTSZ, FKBP4, HSPA1A, COMP,
VTCN1, CDC42, TPD52L1, FGFR1, SIGLEC15, CLC, PERP, TNNI2, GSTA1, PXDN, MICAL2, CTSB, F13A1, MALL, REEP5, IFI30, NTRK2, SKAP2, BIRC2, SDC4, DNAJA3, BAG3, CIAO3, TRIM29, GSTM3,
MS4A3, KRT18, TNIP1, FABP4, SC5D, AREG, PLAU, DEFA4, SCAND1, ERG, CTSG, KRT8, PGGHG, IGFBP2, H2BC5, GSTP1, NLRP2, PAX5, CDC20, CTNNAL1, CHPT1, RAD23B, HGSNAT, PTPRK, IL6ST,
RGS16, HLA-B, GLA, LTF, TFPI2, SLPI, LY75, ELF3, THBS4, MYL1, ACTN1, IRF8, SERPINB9, TBC1D9, CNN2, FOXO1, CA12, AMOTL2, PCSK6, CD40, COL2A1, HLA-DQA1, MYBL1, EEIG1, SLC35E3,
CCR7, PLEKHM1, PIGB, CD27, JUP, PGD, PPP1R3C, CRYBG1, CLEC10A, CASP4, MB, KRT81, OAZ1, KRT6B, CRISP3, CDKN1C, SERINC5, TAX1BP3, HMGCS2, GABRP, GLIPR1, HSPH1, SPRR1A, FGFR2, PSMF1,
LAMB3, S100A10, HLA-C, OXSR1, ORMDL2, VNN1, MMP11, CKM, CHAC1, ELANE, CPA3, RAB29, DYNLT3, SPRR3, S100A2, KRT13, GJA1, PHLDA1, BPI, PKP3, NINJ2, ARMCX2, HLA-DMB, TST, TPP1,
CD79B, SLC38A1, CKS2, EVI2A, NNMT, FADS3, CRIP1, BDH2, ZNF652, PFKFB3, ACD, CNN3, CXCL9, TMEM204, XPNPEP1, COL10A1, RETREG1, SLC25A46, POLR2D, FDX1, CHST15, ISLR, NT5E, DLX5, TGFBI,
CEACAM8, DUSP1, OLFM4, SLN, ABCC1, RIDA, ELOVL1, ELN, NFE2L2, SP140L, ARMCX6, LST1, CEBPG, SOX9, ABHD3, P4HTM, LY96, IL32, TERF2, DKK1, ACTA1, S100A6, EFHD1, CHIC2, FCN1

Decreased expression (250):
RPS4Y1, BCHE, TCTA, KDM5D, PLP1, RELN, TYRP1, PRUNE2, SCG5, DDX11, CD320, DMD, RARRES1, ASCL1, PCSK1, PDZD2, MEN1, SEMA4C, NCAM1, FCGBP, PGC, TMX4, CXADR, POSTN, CELF2,
CALR, ZIC1, CHD1L, TLN1, NEBL, COL4A5, ATP1A2, LPCAT1, F3, PTPRZ1, CNR1, PCGF2, ADH1B, MSMB, INSM1, TSPAN8, MYCN, CHRDL1, GRIA2, FAM8A1, GPM6A, CALML5, CALB1, AHNAK2, TOX3,
HMG20B, KCND3, TDO2, GPM6B, EIF1AY, BAG2, WWTR1, ADGRL3, TCIM, KLHL23, UGT2B17, C2CD5, GCK, PCP4, GMDS, NRCAM, SNAP25, PBX1, EMX2, TCEAL2, PNMA2, FAR2, WT1, NRN1, SORBS1,
PMP2, MAP2K5, GAP43, NOVA1, MEIS1, USP6NL, SELENOP, L1CAM, NES, PLCB1, DAPK1, MCAM, REG3A, OAS1, BMPR1A, IFI44L, PIR, NR2F1, AGAP1, RAMP1, POLR3G, COL4A6, PLN, CALCA, DDX3Y,
CP, HMGB3, SNRNP70, STMN2, BPIFA1, ELOVL2, TUBB2B, TMEM255A, ODAM, ALDH1A3, ATP10B, AKAP12, CBS, C1orf115, ATP1A1, S100B, PBX3, PCNA, ALDH3A2, FAM30A, PTCH1, GSDME, CXCL6, CADPS2, FLOT1,
CYFIP1, SPRED2, PCSK2, ARHGAP6, CTSC, COL9A3, ODC1, TBCB, CDH2, AMACR, OAS2, GK3, RAB11FIP2, IQGAP2, ITGA4, GNA14, SYT1, DCHS1, SEPTIN10, COL21A1, AMPH, CACNB2, APOD, NANOG, GLDC,
LAMA4, NUP153, ADA, L1TD1, DCLK1, CCL20, S100P, ECPAS, TLR7, SPRY1, GSTA4, GLCE, NR1H2, RGS5, RERE, CFH, PCOLCE2, COLEC12, FGL1, SATB2, DKC1, ADORA3, DYNC1H1, CNOT3, MAST4,
GAD1, CXCL5, BMP6, CUX2, NLGN4X, ELOVL4, EHBP1, PTPRN2, AKT1, REV3L, TUBB4B, HAL, SUV39H1, SETBP1, GSTT1, MAOA, ITPRID2, TRIP13, PHACTR1, CNIH3, MATN2, PGAP1, SGCG, NTS, PMEL,
MAP4K3, ABCG2, ADGRB3, CCNG1, ME2, PJA2, FABP1, CYP24A1, RYR3, TENM1, AQP9, MX2, WDR6, ALK, RRM2, DENND2A, DEFA5, WASL, DST, ENO2, HOPX, NRXN3, DES, SACS, CXCL1,
RPL10, HOXA5, BCLAF1, GPC3, CDC25B, DDX1, CHRNA9, SLC23A2, ZNF451, VWA1, OLFM1, TGFBR3, PAX6, FGF13, DPP6, RIMS3, RBPJ, NSDHL, SERPINA3, S100A7, CFHR4, VSNL1, KCTD14, LGALS3BP, PWP1

Gene set: FOSL2
FOS-like antigen 2. The Fos gene family consists of 4 members: FOS, FOSB, FOSL1, and FOSL2. These genes encode leucine zipper proteins that can dimerize with proteins of the JUN family, thereby forming the transcription factor complex AP-1. As such, the FOS proteins have been implicated as regulators of cell proliferation, differentiation, and transformation. [provided by RefSeq, Jul 2014] (NCBI Entrez Gene Database, 2355)
Link: https://ncbi.nlm.nih.gov/gene/2355
